# Loracarbef

Organism: Homo sapiens
Source: Enrichr library LINCS L1000 Chem Pert Consensus Sigs
Set type: genes differentially expressed after treatment with a drug or compound
Resource: https://maayanlab.cloud/sigcom-lincs/#/Download

Up-regulated or higher (248):
PTX3, PHACTR1, STAR, UBE2M, RNF167, PIK3R1, PGGHG, TGFBR2, SPARCL1, AOX1, PIN1, MSN, TNNT1, CCDC88A, HMGCS2, MUC1, GJB1, IMPDH2, SLCO1B3, PAFAH1B1, SLC11A2, SOX9, CPS1, DNM1, SGCB,
GTF2I, INSL3, SPRR1B, EIF2S3, HLA-DMA, DLX2, EML3, SMC1A, ALPL, CAMK2N1, SCN3B, CCK, TMEM100, IRF8, TIMM9, NTS, CYP2A6, GLB1L2, SMAD5, ISG15, NNMT, COL1A1, ZNF586, GPR88, HNRNPA0,
EREG, VCAM1, GALNT10, PKIG, SIGMAR1, CTNNA2, PHLDA1, XPO7, COL6A3, ALCAM, ARG1, GHR, KLF9, POU4F1, CTSG, ETFB, POLR3G, PLSCR1, KLK8, DLX5, TKTL1, KDM5C, TXNDC9, SELENOP, STXBP1,
CXCL13, GJA1, TAF9B, PNPLA4, GALNT3, CDKN2A, LMO3, YEATS4, HBB, ADIRF, MT1E, ANOS1, SCARA3, PURA, AMPD3, KDELR1, NFKBIB, ENDOD1, JUP, KLK3, EGR3, HOXC6, KANK2, VPS28, SLC26A3,
NRIP3, NFATC3, CAPN2, SLC14A1, ABHD2, NPY, TECR, PTGS2, PMP2, AQP3, SNTB1, CD81, YIF1A, STEAP1, PRKCI, ATP8A1, GADD45G, LGALS8, TRH, CCDC86, TSC22D1, WT1, CA12, FLG, KLK7,
AGTR1, KBTBD11, GLUL, CWH43, POPDC3, TCF21, AOC1, SORBS3, TRAPPC2, HOMER2, SPOCK1, ARHGEF10, TNC, CRYM, DIRAS3, NAE1, CXCL14, TMEM70, MAN1A1, COL1A2, NR3C1, GALNT7, UGCG, NUDT21, S100A6,
C1QA, PLEKHA2, GABRE, SLC27A2, NAV3, LAMP5, HOXC10, HSD11B1, SLC44A4, CDK5R1, TSPAN31, ZNF532, FOXD1, TBC1D9B, PUDP, MOCS2, SLC4A1, NRXN2, AHNAK, BLNK, FAM3C, ENC1, LMAN1, KLK2, HBD,
S100A2, CHPT1, SIGLEC15, CCNB2, C1QB, MMP9, IGFBP2, SPRY4, SATB2, MRPS16, G3BP1, KRT14, FOXF1, C7, PDE2A, CDK6, LCN2, PHLDA2, TCL1A, PBK, PRPS2, PLAUR, MKI67, PID1, DLGAP4,
DEFA4, CIT, MRTFB, NKX3-1, HSPE1, RBBP7, CYP3A5, PLP1, CD82, CYP24A1, NCAM1, EMP1, GOT2, DHX29, PLP2, SPON1, IGFBP4, SCAMP1, NETO2, BCHE, PON3, MEF2C, RAB38, RGS2, RAD23B,
AVIL, EIF1AX, EPHX2, ATP5MC1, ABCB4, PRMT1, TCTN2, ARPP21, YME1L1, CRABP2, KLK6, SLC1A1, NAT1, CA2, RIMBP2, ACADSB, DEPTOR, EIF5A, TMSB15A, TSFM, CTSB, P2RX5, AGPAT5

Down-regulated or lower (248):
MYLIP, TUBB2B, WASHC4, ZMYND8, FABP4, PLIN2, YPEL5, BID, PLCB1, JCHAIN, NEBL, ANK3, CPE, REG1A, GTPBP8, TATDN2, ALDH1A1, DEPP1, ENAH, NGRN, TMEM45A, STK17A, FABP7, NET1, REG1B,
TRIM24, ARMCX1, SSBP2, NMRK1, BEX4, DHRS9, ZBTB20, DNAJB4, ALOX5, AGR2, PODXL, ZFPM2, GSTM3, FAM50A, MGP, ADM, LTBP1, HSPA6, CSTA, SPRR3, USP9Y, CSF2RB, SLC12A2, LIMCH1, GJA4,
SSPN, RASSF2, NEDD9, SPOCK2, IER5, SLC6A8, SNX1, PLAAT3, ATP6V1E1, PVALB, KCNJ2, ADA2, UCHL1, RAB29, NELL2, CDKN1A, CADM1, COL10A1, ASPN, PSCA, EIF1AY, PKP2, SMYD3, PPFIBP2, IVNS1ABP,
ENPEP, MAOB, RGS5, SULT1A1, HMGN3, GSPT2, CD93, PPT1, RORA, MPZL2, PAPSS2, ATF3, BCAS3, COL9A3, IL7R, ANK2, KDM5D, CPA3, BMP6, EPB41L3, VCAN, RBMS1, SQLE, TNFRSF1B, C5AR1,
ARHGAP29, CRY1, HK2, ORAI3, GPC4, KRT18, TPPP3, THAP11, SPARC, PALMD, CBS, AHR, RARRES2, ICAM2, ID1, SLC7A7, NEU1, PLN, G6PD, CYP4B1, KCNJ16, SIRPA, GNAS, RHOBTB1, SLC38A2,
WIPI1, IFNGR1, NID1, COL9A2, CADPS2, MT1M, AKR1C3, PRKAR2B, ATP6V1D, C1RL, BTG2, GIMAP6, UBL4A, LAMB1, DUSP3, ARNT2, EDN1, FEZ1, NVL, ACKR3, ALB, MDK, CDV3, STUB1, SPINK2,
COL4A5, SLC5A6, ACSS3, STON1, PLK2, GCA, PLOD2, USP15, WDR26, PLXNC1, TSPAN4, MMP11, LMO2, FNBP1, CD36, HIP1R, MAGEA6, PLEKHB1, TPSAB1, TMEM47, FADS1, CLEC7A, ZC3H7A, FILIP1L, SORBS1,
EXOSC4, DDIT4, TOB1, EGLN3, TMPRSS3, FOXN3, TPK1, TLR4, GNG11, GOLGB1, QKI, TMT1A, CHMP4A, ATP1A2, CD302, CEMIP2, ABLIM1, GCHFR, MTCL1, NUPR1, TYMP, HMOX1, ADGRG6, CCDC92, STN1,
MPDZ, AMOTL2, COG2, SLC24A3, ISG20, PDGFRL, MCAM, BHLHE41, FAM13A, NCK1, HTATIP2, CD300A, KYNU, MAGEA3, SORT1, GSTT1, SLC27A6, LAMA5, TNFRSF17, SAMD4A, GIMAP4, PRKCH, MERTK, DDX3Y, PPP1R3C,
MNAT1, CD55, SULT1A2, NACC2, RGS1, KLHL3, SEL1L3, CYP1A1, FNDC3B, TBC1D16, CRISP3, PTP4A3, LY75, SPINK1, FOXJ3, RPS4Y1, ITM2A, TNFSF4, FAM117A, CPVL, CASP10, LMCD1, CFI
